Organism: Homo sapiens
Source: Enrichr library LINCS L1000 Chem Pert
Set type: genes differentially expressed after treatment with a drug or compound
Resource: https://clue.io/

Up-regulated or higher (78):
AGPAT1 APRT ATP2A3 ATP2B2 ATP6V0A1 ATP6V0A2 AURKA BEX4 CBLL1 CCND2 CLTA COCH COX7A2 DLD DPF2 DTNA DUSP14 EFCAB11 EHD2 EPAS1 EPS15 ERG28 FRZB FZD9 GABBR2
H2AZ1 HAVCR1 HSPG2 HTR5A HUNK HUS1 IFT81 INHBE INTS9 ITCH ITGA2B KAT8 KCND3 KCNJ12 KCNJ5 L1CAM LAMP2 LHCGR LSM14A MAP2K2 MEIS3P1 MSX1 MT1G MTMR7 NBR1
NCR1 NCR3 NFIB NPHP4 NPRL3 NPY NR4A3 NRP1 NRXN2 PATJ PEBP1 PGGT1B POLR2I POU3F2 PPFIBP2 PPID PPP1CC PREPL PRNP QKI RASA1 RETREG2 TAOK2 TCF12 TMEM94
XK ZNF407 ZNF839

Down-regulated or lower (93):
- ABCA2 (ATP binding cassette subfamily A member 2)
- ABCA5 (ATP binding cassette subfamily A member 5)
- ABHD2 (abhydrolase domain containing 2, acylglycerol lipase)
- AHNAK (AHNAK nucleoprotein)
- AJAP1 (adherens junctions associated protein 1)
- AKR1B1 (aldo-keto reductase family 1 member B)
- ALDH6A1 (aldehyde dehydrogenase 6 family member A1)
- AMZ2 (archaelysin family metallopeptidase 2)
- AP1M2 (adaptor related protein complex 1 subunit mu 2)
- APOC4 (apolipoprotein C4)
- AQP1 (aquaporin 1 (Colton blood group))
- ARHGAP22 (Rho GTPase activating protein 22)
- ARL4D (ARF like GTPase 4D)
- ARRB2 (arrestin beta 2)
- ATP2C1 (ATPase secretory pathway Ca2+ transporting 1)
- B3GALT1 (beta-1,3-galactosyltransferase 1)
- BCR (BCR activator of RhoGEF and GTPase)
- BECN1 (beclin 1)
- BHLHE40 (basic helix-loop-helix family member e40)
- BLZF1 (basic leucine zipper nuclear factor 1)
- BRCA2 (BRCA2 DNA repair associated)
- BRWD1 (bromodomain and WD repeat domain containing 1)
- CACNA1I (calcium voltage-gated channel subunit alpha1 I)
- CALM1 (calmodulin 1)
- CALML5 (calmodulin like 5)
- CALY (calcyon neuron specific vesicular protein)
- CARMIL1 (capping protein regulator and myosin 1 linker 1)
- CBLB (Cbl proto-oncogene B)
- CCDC85B (coiled-coil domain containing 85B)
- CCL19 (C-C motif chemokine ligand 19)
- CCL5 (C-C motif chemokine ligand 5)
- CCR9 (C-C motif chemokine receptor 9)
- CD44 (CD44 molecule (IN blood group))
- CD7 (CD7 molecule)
- CD84 (CD84 molecule)
- CD86 (CD86 molecule)
- CD8A (CD8 subunit alpha)
- CEACAM5 (CEA cell adhesion molecule 5)
- CENPC (centromere protein C)
- CEP131 (centrosomal protein 131)
- CEP83 (centrosomal protein 83)
- CEP85 (centrosomal protein 85)
- CHD7 (chromodomain helicase DNA binding protein 7)
- CHMP1B (charged multivesicular body protein 1B)
- CHMP6 (charged multivesicular body protein 6)
- CLDN7 (claudin 7)
- CLEC4M (C-type lectin domain family 4 member M)
- CNPPD1 (cyclin Pas1/PHO80 domain containing 1)
- COL8A1 (collagen type VIII alpha 1 chain)
- CREB1 (cAMP responsive element binding protein 1)
- CYP2A6 (cytochrome P450 family 2 subfamily A member 6)
- CYTL1 (cytokine like 1)
- DDR1 (discoidin domain receptor tyrosine kinase 1)
- DDX19A (DEAD-box helicase 19A)
- DEPDC1 (DEP domain containing 1)
- DHRS2 (dehydrogenase/reductase 2)
- DKK3 (dickkopf Wnt signaling pathway inhibitor 3)
- DNPH1 (2'-deoxynucleoside 5'-phosphate N-hydrolase 1)
- DPY19L2P2 (DPY19L2 pseudogene 2)
- DR1 (down-regulator of transcription 1)
- DRAM1 (DNA damage regulated autophagy modulator 1)
- DRD1 (dopamine receptor D1)
- DYNC2LI1 (dynein cytoplasmic 2 light intermediate chain 1)
- EHMT1 (euchromatic histone lysine methyltransferase 1)
- EIF1B (eukaryotic translation initiation factor 1B)
- EML3 (EMAP like 3)
- EPHA7 (EPH receptor A7)
- ERG (ETS transcription factor ERG)
- ESRRA (estrogen related receptor alpha)
- FAM120A (family with sequence similarity 120 member A)
- FAM149B1 (family with sequence similarity 149 member B1)
- GATA3 (GATA binding protein 3)
- GGA1 (golgi associated, gamma adaptin ear containing, ARF binding protein 1)
- GH1 (growth hormone 1)
- GP2 (glycoprotein 2)
- GTF2E2 (general transcription factor IIE subunit 2)
- HCN2 (hyperpolarization activated cyclic nucleotide gated potassium and sodium channel 2)
- HEG1 (heart development protein with EGF like domains 1)
- HFE (homeostatic iron regulator)
- HLA-DRA (major histocompatibility complex, class II, DR alpha)
- HNRNPAB (heterogeneous nuclear ribonucleoprotein A/B)
- HOXA11 (homeobox A11)
- KDELR2 (KDEL endoplasmic reticulum protein retention receptor 2)
- LINC01565 (long independently transcribed non-coding RNA 1565)
- MELK (maternal embryonic leucine zipper kinase)
- PAPPA2 (pappalysin 2)
- PNKP (polynucleotide kinase 3'-phosphatase)
- PTK2B (protein tyrosine kinase 2 beta)
- RAB27A (RAB27A, member RAS oncogene family)
- SH3BP5 (SH3 domain binding protein 5)
- SMNDC1 (survival motor neuron domain containing 1)
- UBE3C (ubiquitin protein ligase E3C)
- WNT6 (Wnt family member 6)

Set: CPC013 HA1E 6H-hy-10992-10.0
